Gene list: BRD-K84203638_4-[(1-methyl-2-oxo-1,2-dihydroquinolin-4-yl)oxy]-N-(4-methylpyridin-2-yl)butanamide_A549_24.0_h_10.0_um
Species: Homo sapiens
Database: Harmonizome dataset LINCS L1000 CMAP Signatures of Differentially Expressed Genes for Small Molecules
Set type: small molecule perturbation
Association: gene-small molecule associations by differential expression of gene following small molecule perturbation
Measurement: gene expression by L1000 assay

Increased expression (153):
CHI3L1, IGFBP7, PEA15, EGR1, NBL1, WT1, CXCL8, FOS, KRT14, SERPINA7, H3C10, UGT2B4, MT2A, LGALS3, HLA-DQA1, INSM1, SERPINF1, TM9SF3, SDC2, TXNIP, KCTD12, PLVAP, IER3, DKK3, CCNA1,
LRRC17, FOXO1, IFITM1, GADD45B, CAPG, GBP1, CRP, GASK1B, MT1H, FOSL1, TWIST1, TRDV3, TAGLN, MME, KRT23, RAPGEF5, FN1, SLC6A8, KRT5, NDRG1, IL7R, EXPH5, C1QA, SDC4, CADM1,
CA1, SOCS2, TF, MT1X, TDO2, BMP2, ATF3, RGS16, JUN, COL6A2, TMEM158, G0S2, THBS1, KCNJ2, SELENOP, CD14, SERPINE1, IDO1, DNAJA3, ALDH5A1, AQP1, GADD45A, ADA2, ADIRF, SELENBP1,
SCG2, GNMT, CD9, MT1F, HBD, SHB, RCAN2, PTHLH, DPYSL3, TRIM36, SPARCL1, AZGP1, CALD1, TUBB2A, NRIP3, TRIM2, ZNF91, TRD, ORM1, H2BC4, DUSP6, MT1G, CRABP1, GAL, RGCC,
AQP9, VEGFA, SLCO3A1, IGLL1, VWF, CCL4, MMP9, TIMP3, ANPEP, IFI6, CPE, LAPTM5, H1-2, CD163, EPAS1, TMSB15A, RBP1, MYL9, ACKR3, PCK1, 1060P11.3, RGS5, GLUL, CD93, RNASE1,
GAS6, TFR2, MS4A12, CXCR4, CA2, RFTN1, CLDN3, CXCL10, ID2, CCL20, MT1HL1, DHCR24, HSD17B2, BGN, SFN, CCN1, LYZ, H2BC21, A2M, HTRA1, GMPR, EREG, IGFBP5, MT1E, FOSB,
GPNMB, TYROBP, CCL2

Decreased expression (147):
TIMP4 MAP2K6 CEMIP2 GOLPH3 KIAA0485 CBR3 LANCL1 KCNJ16 RXYLT1 TOM1L1 IMPA2 TRIM16 HAUS4 MTUS1 AKR1B1 ATR GALNT12 SEC23IP KDELR3 BAZ1A CRYZ PAN2 POLE2 COG4 UBE2E1
PRORP PROM1 NMI GALNT7 INSL4 NUP210 RAP1GAP BLM FA2H NRIP1 MEIS3P1 HPGD BRCA1 DZIP3 GSTA4 SRP54 MREG HPF1 BAG2 TCIM FXYD2 MELK RPL39L ASPH CBX6
RBKS TCN1 AKR1C3 PLAC8 KIF14 MYH10 KYNU COG2 WDR6 SUV39H1 SLC16A4 SEL1L3 PTGES SFRP1 TASOR CRIP1 RARRES1 PPARG AGR2 PMS1 RMI1 MTA1 ALDH3A2 ALDH3B1 DNAJC12
ZDHHC6 PRKAG1 EAPP CEACAM6 NTS PRKCA CXCL5 CD55 HLTF SNX11 ABCF3 POLG2 SRC CDC25B ALDH1A2 ASAP1 NQO1 STXBP2 HOXC6 ASXL2 NEDD9 ALDH3A1 IGFBP4 CYP24A1 HTATIP2
LXN NFIB RAD51C ASCC3 AOPEP TESC EMG1 GLRX XBP1 TOX3 PCM1 AKR1B10 ALG6 RFC4 GCNT3 BLMH EFCAB11 MKI67 SERPINB9 ARFIP2 DAG1 AKR1C2 AKR1C1 ABCB6 TAF10
CYP1B1 PNISR CSGALNACT1 FLRT3 NIT2 DERA UCHL1 GOLGA8A SLC35B1 PTER TSKU SLC47A1 RFX5 ALDH1A1 AKAP7 PDLIM5 ENOSF1 ATF1 FUT8 TUBB6 PPP2R3C SLC5A6
